Organism: Homo sapiens
Source: Harmonizome dataset Tahoe Therapeutics Tahoe 100M Perturbation Atlas
Set type: drug perturbation
Association: gene-drug perturbation associations by differential expression of gene following drug perturbation
Measurement: gene expression by RNA-seq

Increased expression (100):
LPIN1, FMN1, EEF2, LSAMP, HNRNPA2B1, TRIO, MYH9, HSPA8, MYCN, RNF213, HNRNPU, NCOR2, MSI2, THSD4, DDX5, RPL3, SMAD3, TRIB2, NONO, LUC7L3, SET, SRRM2, HNRNPA1, AHNAK, PBX1,
AOPEP, KLHL13, DNAJC5, HNRNPH1, SPTBN1, EXT1, NALF1, FRMD4A, HSP90AB1, VEGFA, DYNC1H1, PRKAR1A, AKT3, HIVEP2, PLEC, EEF1G, IGF1R, MAP4K4, TPM1, HSP90AA1, EIF3A, EEF1A1, DSCAM, HNRNPA3, ZMIZ1,
PPP1R15B, TNIP1, PDE10A, CYTH1, HGS, DST, IMMP2L, HNRNPM, DDIT4, MPRIP, ARGLU1, SON, NUMA1, RAD23B, RUNX1, UNC5C, PRKDC, GLI3, NFE2L1, TBX2, TCF7L2, HNRNPC, HNRNPD, RUNX1T1, NPM1,
TPST1, SOD2, RET, FOXO3, SF3B1, NFKBIZ, NRIP1, NFIB, EWSR1, TENM4, YWHAG, DIP2C, CNBP, LGR5, NPLOC4, DLG5, RLIM, TLE4, TP53BP1, IGF2R, TANC1, EIF3E, CCNY, ZEB1, ADGRG6

Decreased expression (100):
IGF2, GAPDH, AKAP12, NRG1, DDX1, VIM, COL1A1, PTMA, REV3L, NUCKS1, GDF15, PTPRD, MEF2A, RPL34, RPL23, HSPA5, RPLP1, GULP1, IFI16, GOLGA4, P4HA1, P4HB, NDRG1, SLC25A37, STC1,
RPS24, HSP90B1, DCAF7, SOS1, B3GALT1, RBPJ, ZBTB20, SCD, TANC2, GPC5, LINGO2, IER3, EIF1, VDAC1, SPARC, GBE1, RPL19, COL3A1, FNBP1, TOP2A, LIMS1, S100A6, HILPDA, SEC31A, ASH1L,
NFAT5, TAF1D, RAB7A, KDM5B, ACBD3, ZNF292, S100A9, GNAS, LIMCH1, RPL35A, RPL12, RPL38, CCNI, GCC2, PRKRIP1, LMAN1, HMGA1, TMSB10, BICD1, TPT1, RSL1D1, BNIP3L, KDM2A, PPP1CC, RAB1A,
RPS19, DIAPH2, WDR45B, BRWD1, SLITRK6, BCAT1, FAM162A, ZFP36L1, RTN4, GARS1, CALD1, RPL27, LCORL, FKBP10, SRP54, FTL, RPS11, MDGA2, PIBF1, STARD4, PACS1, POFUT4, RBM25, DLG1, PDIA3

Gene list: DTP3_CHP-212
DTP3 perturbation in CHP-212 cell line (Tahoe Therapeutics)
